PIM3 knockdown 96h HEPG2
Homo sapiens, Enrichr library L1000 Kinase and GPCR Perturbations

Set type: genes differentially expressed after knockdown, knockout, mutation or overexpression of the named gene
Resource: https://clue.io/

Up-regulated or higher (300):
AAR2, AARSD1, ABCA8, ACBD3, ACOX1, ACTG1, ACTR5, AKAP10, ANAPC15, APAF1, APOC1, APOL5, APOM, ARHGAP26, ARNT, ASB13, ASCL3, ASH1L, ATG12, AZGP1, B3GALNT1, B4GALT1, BIRC3, BLM, BRD8,
BRSK2, BTAF1, BTK, C1orf21, CACNA1E, CAPZB, CCL19, CD1A, CD1C, CD1D, CDC14B, CDC6, CDH3, CDK13, CENPM, CEP41, CEP63, CGGBP1, CHAF1B, CHKA, CLASRP, CORO1B, COX11, CPS1, CREBZF,
CTSW, CYP46A1, CYRIB, DALRD3, DCAF7, DCTN4, DCXR, DDR1-DT, DDX28, DDX42, DDX46, DECR2, DEFA6, DENND2A, DNM1, DYNC2I1, EBP, EFCAB11, EHHADH, EIF4E, ELAVL1, ELOVL5, ELP6, EXOSC9, EZH2,
FAIM, FAM106A, FAM184A, FAM20B, FAM222B, FASN, FER1L4, FGF8, FKBP1A, FLJ20712, FOXD2, FUBP1, FYN, GAB1, GEMIN2, GFER, GFUS, GGCX, GIMAP4, GPR12, GPR88, GRIA3, GRK3, GRM3, GRPEL1,
GTF2H2B, GTF3C1, GTPBP4, H2AX, H4C13, HMGB3, HNRNPK, HS6ST1, HSD17B1, HSPB6, HSPE1, IDH1, IGF2-AS, IGLL1, IL33R, IQCK, ISOC2, JADE1, KCNA4, KCND3, KHDC1L, KHDRBS1, KIF5A, KPNB1, KPTN,
LDLR, LENEP, LGI1, LIMK1, LIMK2, LINC00339, LINC00652, LMCD1, LOC100505870, LSM4, LSM6, LYRM2, MAD2L1, MAGEA10, MAP2K5, MAPK8IP1, MARCHF7, MASP2, MATR3, MBTD1, MCM3AP, MEIS3P1, MEX3C, MFAP1, MOAP1,
MPG, MPZL1, MRPS18C, MRPS33, MS4A1, MSANTD2, MSMB, MT1M, MTCL2, MTTP, MYLK3, MZB1, NAA40, NAP1L1, NCBP1, NEK9, NLGN4X, NPAS2, NPM1, NPY1R, NTM, NUDT21, NUDT6, NUDT7, NUP155,
NXPH4, OLA1, OPA1, OR1D2, OR2H2, OR52A1, ORC4, PACC1, PARL, PCBP2, PCDHA9, PDHB, PDIA4, PFDN6, PHF21A, PIAS2, PIGF, PIN4, PIP4K2C, PIP5K1A, PLK4, POU3F1, PREP, PROX1, PRPF4,
PRSS22, PSENEN, PSME3, PTGES3, PTPN6, PTTG1IP, RAB5A, RAB5C, RALGAPA1, RANBP17, RAPSN, RASGRP2, RBBP7, RBFOX1, RBM15, RBP3, RCC1, RGS13, RIN2, RNF19A, RNMT, RPGR, RPL22, RPL27, RPL39L,
RPLP1, RPS6KA6, RPS8, RRAGB, RRN3P1, RUFY3, S100B, SETDB1, SHOC2, SLC22A7, SLC39A9, SLC6A11, SMAD2, SNRPD1, SNRPF, SNW1, SORBS3, SPAG16, SPATA1, SPTBN1, SQOR, SRR, SRSF6, ST8SIA1, ST8SIA5,
STAG3L1, STMN3, STRN4, SUMO2, TBL1Y, TBP, TDG, THAP9, TIMM10B, TIPRL, TLR2, TM7SF2, TMED2, TMEM11, TMSB4Y, TRIM16, TRPV1, TSFM, TSPAN31, TTF1, TUSC2, U2SURP, UBC, UBE2B, UBFD1,
UBXN6, USP46, USPL1, VASH2, VIPAS39, VWA1, XAB2, XPA, XPO1, YAF2, YIPF2, YTHDF3, ZBTB14, ZBTB35, ZCCHC10, ZFP30, ZIC4, ZNF177, ZNF226, ZNF334, ZNF518A, ZNF613, ZNF764, ZNF770, ZNF839

Down-regulated or lower (300):
CDC42BPA, NACA2, GSC2, RTEL1, PDZRN4, FAM234B, ZSCAN32, CACNA1C, ITSN2, BAIAP2L2, POU6F2, VPS26C, EMX1, HOXC4, RSU1, IFT38, LMAN1L, PAPSS2, SLC17A1, TUBD1, ASB8, ARHGAP24, WDR7, NUDCD3, GEMIN8,
PLEKHO1, LRRK1, PPP2R5A, HAND2, PCDHGA11, EPHX3, ELMO3, PPP1R37, GABRG3, DNPEP, ZNF557, MAP3K10, DMPK, SLC25A21, JAK3, TAS2R4, NR2C2, LOC220077, DUS2, SQSTM1, FGF3, ANGPT1, STEEP1, GNAT1, TNK2,
ITGA5, NMUR1, BCO1, USH2A, RASL10A, GJD2, ZNF702P, ATF7IP, PNLIPRP2, SLC26A10P, BDKRB1, DAO, TMEM50A, CAT, AOC2, ELOVL1, SNRNP70, UNC5B, NUDT1, SLC6A7, RPS20, LINC01565, CAPN11, TP53AIP1, USH1C,
CIAPIN1, PPBPP2, GYPA, CLDN16, TPD52, CCDC134, KRTAP5-9, KLF6, H2BC10, BPI, KCNK10, ORC5, ARHGAP1, EML1, CXADR, GBA1LP, GYPB, HCRT, ARHGEF11, KIR2DS1, DNASE1, FASTKD2, TSSC4, RRP1, NME1,
PDE6H, POFUT2, ADGRE5, RASA2, GPLD1, HSPB3, GDF3, LUC7L, PPEF1, EMP1, YWHAH-AS1, GDF15, FMO6P, FBXO42, ZNF174, GRM4, CUEDC1, ZNF408, AJAP1, OR3A1, SLC17A3, ADAMTS6, B3GALT5, CRACDL, GMEB1,
STX2, PAPPA2, DYRK2, SCLY, AZI2, CRYGA, MRE11, SLC4A2, KDELR3, RASGRF1, SHBG, PLEKHG6, SYCP1, KIAA1661, HADHB, TOP3A, E2F4, DRC4, LRRN2, RAD51, MIR600HG, ZSCAN16, SLC26A1, TRIB3, SGCD,
ST8SIA2, CBL, UBXN4, TJAP1, KLHL35, MYO7B, METTL1, ANKRD40, BICDL1, SLC18A1, KIT, CSH2, MED9, VPS16, RPS23, CFL1, CAMK2A, PRSS21, LMX1B, CABP2, ACVRL1, CISD1, CD44, MAPKAPK5-AS1, DNTT,
GRHPR, CSH1, MLANA, ANP32A-IT1, OXA1L, N4BP2L2-IT2, TMEM8B, KRT33B, MKRN7P, TRIB1, NALF1, CEACAM3, TIMM8A, IFI35, PFKFB2, COQ10B, PLXDC1, NR2E3, NOL3, MTNR1B, EPOR, OSBPL7, PPT1, GPR75, ARMCX4,
TMEM144, GTF2F2, CHD8, GP5, MIP, RNF126P1, CCDC25, NSMCE4A, DNMT1, GFOD2, CIITA, BTN2A3P, ATN1, GPR32, SIGLEC8, TFAP2A, EDNRB, NAGK, TEX41, POU2F3, NPY2R, OPRD1, KLK12, NAGA, HIF1A,
IL24, EMILIN2, HPSE2, ZFHX4, PRDM9, ZNF75D, DIXDC1, VENTXP1, FOXC2, FAM124B, HCRTR2, SLC25A42, HERC4, EDN1, DSTYK, GNRHR, MCF2, RIOK3, MAP1A, SRP14, RGR, H2BC3, ST8SIA4, HTR7, ARHGAP32,
SOX1, ICOSLG, BBS7, METTL13, STK38, ZFP36L2, CASP10, FAM149A, MYO15A, PLCG1, SYP, FLJ42627, GP6, SLC6A2, WNT4, SCAND2P, KIAA1614, DSTN, RNF40, MIIP, WDR59, TLL1, CA5B, CCR3, PRUNE2,
RGS11, ZNF638, GPALPP1, HEG1, ADAM28, CZIB, FCAR, PIAS1, MINK1, CERT1, HHLA2, NPRL3, GLRA1, NEU3, CHRNE, TMEM151B, RPS24, F2RL3, TAF9, PAX3, TUBA3D, JPH2, ERO1B, RANBP10, CNGA1
